# PRPF4B knockdown 96h MCF7

Organism: Homo sapiens
Source: Enrichr library L1000 Kinase and GPCR Perturbations
Set type: genes differentially expressed after knockdown, knockout, mutation or overexpression of the named gene
Resource: https://clue.io/

Up-regulated or higher (300):
SHCBP1L, INHA, ZNF155, ELL, LRRC75B, H2BC3, BTC, TRMT44, NHEJ1, CCDC144A, IFT70A, HMGXB3, TULP2, NR5A1, PIAS1, ZNF549, SERTAD3, SCN10A, MVK, KCNH6, GK2, SLC19A4P, HOXA6, CROCC, AP3S2,
ZNF613, HEXA-AS1, POU6F2, SMCP, CCDC87, DNAJC28, DNAJC16, LOC646934, GABRG3, ANKRD36BP2, UBA52, CNNM1, DNAAF8, ATXN3L, TRPC3, HTR7P1, COX16, ADAM3A, CYP11A1, GPR173, RHBG, DUSP21, DNAI2, NOP14, EPB41L5,
ADAM18, ACTB, AMBRA1, PHKG1, CMKLR2, TAS2R4, RBMXL2, NFASC, LDLRAD4, KPLCE, RCVRN, SLC25A3, TLX2, YTHDC1, MYF5, CIRSR, PPIA, AVPR2, SMG7-AS1, TREH, ZNF550, EVI5, PRKN, SNX6, SCAMP1,
SPHK2, IQSEC3, UBE2I, TECTA, ARHGEF15, RARS2, BCORL1, LOC100130354, ASIC3, RNF32, LOC51145, CEP290, DOP1A, MGRN1, CNNM2, CYLC1, ZNF780B, SP3P, GP6, USP46, LHCGR, GRSF1, SLC6A13, AFTPH, TCL6,
SCAND2P, TULP4, CFAP68, OR2H1, CNOT4, NOX3, CYP19A1, PSORS1C1, SLC2A4, MRPS18C, EEA1, PMS2P4, OR7E156P, EIF3E, OR11A1, CHRNB4, LINC00588, GCDH, GCNT4, KCNB2, TACR1, NR2E3, LMTK1, MYO9A, CCR4,
NAA60, PPIAL4A, GFRA2, SPATA31F2P, TSBP1, WIZ, NR5A2, SCN7A, LOC57399, RPS6, KCNK15, KIR2DS4, RAD21L1, RFX3, TMEM209, CDC42BPA, CSN1S1, WNT6, CCN6, FLJ20712, SH3BGRL3, TIMM50, HNRNPA3P1, RNF122, ZZEF1,
NPY6RP, CAPN10, CYLC2, PCDHGB6, THPO, AGFG2, PNPLA4, RPL29, SCARB1, GSTK1, SHOX, DGCR11, PKD2L2, NRG2, BTF3P11, SNTG2, HRH2, RFPL3S, PDE12, ERICH1, DMPK, OR3A1, SPACA1, RPL12, SSUH2,
ROR1, DPYSL4, CLCN5, APOOL, PLA2R1, UBN1, TIGD6, B4GALT1, NDUFAF5, FLJ13224, ZNF460, GSG1, BCKDHB, ADCY9, HNRNPA2B1, LINC02249, TPT1, MIA2, MTMR10, SNTB2, FNDC11, SCAP, PRDM9, RAB11A, ZNF3,
SLC66A1, MAP3K13, KLHL35, CLCN6, BABAM2, GSTA3, TEX28, MYO7B, EDA, SLC7A9, FLJ11292, RBM8A, ZIM2, LOC100505960, SPTLC3, PBRM1, TPI1, DELEC1, TLL1, NEUROD4, CDKL1, HSPA1L, UBE2D4, ADAM5, H2BC15,
MYCNOS, TSPY1, OR1G1, CPLANE1, SLC25A30, MAGEB3, ZNF355P, PRKACG, ACSBG2, OTUD4, SLC34A1, NME1, APEX1, SCN11A, MFF, PKM, CCT6B, PLA2G2F, DIS3, RAN, RPS14, IMPG1, DLGAP1, LPAL2, OVGP1,
ZHX3, HIF3A, LGALS14, SOCS7, GDF5, ZNF80, FBXW10B, TMLHE, COX6A1, TEF, ARHGAP24, BTG4, LAMB4, ZNF442, HTR3A, TNP2, DELE1, PDPK1, DNAI1, ZXDB, SLC5A2, TSKS, ADGRV1, CHRNA2, ADAMTS20,
UCN, GSK3A, RPL23, PIK3R4, PVT1, SLIT3, LETM1, LOC729164, PDHA2, CACFD1, USP53, CCT8L2, ERP29, NRDE2, TBC1D29P, PRX, ZNF44, AP4E1, KRT18, ZNF81, BCO1, ZNF234, GAK, TMEM127, TAS2R7

Down-regulated or lower (300):
PPP1R3A, SIVA1, ARR3, ZNF221, CFAP46, KRT32, RAB8A, ZIC4, SMG9, TBC1D22A, PIDD1, TGFB1, APBA1, SAA3P, COL11A2, IFITM3, MRPS16, CNKSR2, TBX4, ARFGEF2, VPS33A, GFM1, RTEL1, CELA3B, CIB2,
WDR62, FLT1, ATP6V0A2, RAD23B, CFAP70, H4C2, ZNF197, AIRE, IFNA16, CCDC85C, FTL, MADCAM1, HMGB1, HSF2BP, B4GALT7, IAPP, SETDB1, LOC100128640, LOC100506571, KALRN, TEX15, IL5RA, MEPE, RASGRF1, H4C13,
RGS6, SLC9A3, POLR3F, ADAM22, ANKRD34C, CMKLR1, GDNF, YWHAH-AS1, APBA3, RBMS2, UROD, SLC12A5, HPGDS, GGA3, BUB1, INS, SGCA, IDI2-AS1, BCAP29, TAS2R16, SLC18A2, MASP1, PDE6H, IFNA4, FANCE,
TRAF2, FAM182B, KIR2DL1, KCNJ9, AGO2, SAP30BP, GGCT, PAPPA2, RBPJL, BRME1, ADAM20, PNLIP, GLOD4, RPL17, NFATC1, OR1F2P, OCLM, ATXN8OS, DEF8, TMEM94, DLG4, HPCAL4, CELA3A, ZNF639, NUP188,
LPAR2, TIMELESS, CTRL, IFNA2, CEP135, GRM1, SLITRK2, LOC644450, GSTCD, OAZ1, SLC8A1, EWSR1, AMELY, POLR2C, CRHR1, LOC80054, RGSL1, MRPS7, CCDC9, GPI, RPS25, RNGTT, MIER2, MTO1, CYREN,
MS4A2, RAB27A, KRIT1, RPS8, PPIF, CCDC28B, WDR25, NFRKB, HAP1, SH3GL2, KYAT1, APOBEC3C, EEF1AKMT2, ELL2, TUBA8, PCDHB1, LRRC37BP1, SMAD4, SPINT3, DMC1, LIM2, CCDC82, IKBKE, KIF24, INVS,
GARNL3, ULK4, TTC4, KRT84, F2RL3, MRE11, LMF2, OR52A1, GPATCH2L, DYRK1A, SSX3, LOC647070, TLR8, CBL, RECQL5, ZNF473, MED31, CIDEA, APC, SLC35H1, TGFBR1, IGHG1, KCNA4, CHAF1B, CTRC,
NCAPH2, CCDC57, TAS2R8, PGRMC1, HNRNPA1, CXCR6, ALG5, MAML3, GTPBP3, LINC01711, RINT1, RPL18, SMIM2, ARMC7, GPR85, CTRB2, C22orf46P, G6PC2, NANS, ACAP1, MTNR1A, DUS4L, CNTN5, CACNA1I, TAAR3P,
CPA1, IFNA10, EXOSC8, B4GALNT1, CDK5RAP2, CASQ1, RUNX2, UBE2S, MCM3AP, CSNK1G1, SLC7A1, ABI2, CXXC1, PDCL, MED8, DDX51, NYX, BCL2, GPR107, PPY, PDE4D, PVR, POLDIP3, PPARD, TOM1,
DISC1, SNX29, GJD2, CD5, MYH6, ANP32E, ANKH, IFNA7, ACD, MTOR, SPIN2A, BAIAP3, ATAD5, CENPO, OR7E19P, REG1CP, LMAN1L, GPX5, ANGEL1, PNLIPRP1, ATG7, KCNAB3, MRPS2, BRF1, KCNK7,
S1PR2, POU6F1, TOP3A, RPN1, LMO1, CELA2B, ALG12, SLC1A7, CLPS, SPN, GJA8, KRT83, LMTK2, AP2M1, SLC5A4, RACGAP1, PTPRO, TRADD, CHRNA6, GPLD1, APOL5, TLK1, DOLPP1, TNR, CHMP4A,
SLC30A5, OR7C2, HYDIN, LOC145678, COPE, LCAT, PTPRJ, SPOUT1, RFXANK, RRP1, PARVB, RBM19, NPAP1, ADCY2, CHRNB3, GGTLC2, N4BP2L2-IT2, RPS3A, BRD7P3, CLN6, PRPH2, HLCS, KCNJ10, PLEKHG3, TRIP11
